Organism: Homo sapiens
Source: Harmonizome dataset NIBR DRUG-seq U2OS MoA Box Gene Expression Profiles
Set type: drug perturbation
Association: gene-drug perturbation associations by differential expression of gene following drug perturbation
Measurement: gene expression by RNA-seq

Increased expression (16):
- RPLP2 (ribosomal protein lateral stalk subunit P2)
- FKBP1A (FKBP prolyl isomerase 1A)
- UPP1 (uridine phosphorylase 1)
- KLHDC7B (kelch domain containing 7B)
- C19orf33 (chromosome 19 open reading frame 33)
- RPL14 (ribosomal protein L14)
- RPS15 (ribosomal protein S15)
- PSMD12 (proteasome 26S subunit, non-ATPase 12)
- APRT (adenine phosphoribosyltransferase)
- RPL19 (ribosomal protein L19)
- RPS2 (ribosomal protein S2)
- MVP (major vault protein)
- RPS28 (ribosomal protein S28)
- RPL18A (ribosomal protein L18a)
- RRP9 (ribosomal RNA processing 9, U3 small nucleolar RNA binding protein)
- FAU (FAU ubiquitin like and ribosomal protein S30 fusion)

Decreased expression (2):
- CMC1 (C-X9-C motif containing 1)
- ZNF574 (zinc finger protein 574)

Gene list: BC-39-JG96_0.1uM
Dose=0.1uM, Gemfibrozil, PPARalpha Agonists targeting PPARA (Novartis, 3463)
Link: https://pubchem.ncbi.nlm.nih.gov/compound/3463
